Gene list: CRCGN008_HEPG2_24H:E05
Species: Homo sapiens
Database: Harmonizome dataset Carcinogenome Chemical Perturbation Carcinogenicity Signatures
Description: [(phosphonomethyl)amino]acetic acid compound with 2-propanamine (1:1) 1.28 um perturbation at 24 h in HEPG2 (Carcinogenome)
Set type: small molecule perturbation
Association: gene-small molecule perturbation associations by differential expression of gene following small molecule perturbation
Measurement: gene expression by L1000 assay

Increased expression (66):
ATP11B AGL UBQLN2 NUDT9 LCN2 EPHB2 P4HTM HERC6 INPP4B EGF RAB11FIP2 GPER1 GSTZ1 ABHD4 STIMATE PEX11A TBP IKBKE LPAR2 BPHL POLR2K VWA1 SPAG1 SSBP2 DNAAF11
CASP10 NUDT19 ISG15 WDTC1 PDZD8 PMM2 IFI44 SCTR IFIT1 BCL9 IFI44L OAS2 RPRD2 KIF20A HDAC1 BARD1 USP18 IFIT5 OAS3 SKIC2 SPAG5 GPN2 PDGFRL MINDY3 APBB2
PSMB8 DDX60 FOXD2 IFITM2 OAS1 LGI2 SASH1 CDC45 RBPJ EPB41L4B HERC5 ZNF35 NUPR1 JARID2 RALY EIF2AK2

Decreased expression (54):
IARS2, ADI1, HERPUD1, CHMP4B, LDHD, GOLT1B, DNAJA3, NT5DC2, FBXL12, HLA-DMA, ARFIP2, NUP85, MRPS7, PKIG, SLC7A5, MAPK13, HSPA8, OXA1L, CD58, LYPD3, MRPL58, NAT9, IFRD2, ST6GALNAC2, CAMTA2,
NUP107, DERA, CEP170B, TMEM94, KRT14, DMTN, GABARAPL2, CCNB1, ZNF266, GABRA1, CLTB, KRT5, ANPEP, RECQL, FGF3, SIAH2, RBM34, ETFA, EIF2B3, CDH10, GNG4, SCCPDH, SNX17, ZNF692, SLC14A1,
ADIRF, CORT, TAC3, NDUFV1
